# GPR176

Organism: Homo sapiens
Source: Harmonizome dataset CM4AI KOLF21J CRISPRi Gene Perturbation Atlas
Set type: gene perturbation
Association: gene-gene perturbation associations by differential expression of gene A following perturbation of gene B
Measurement: gene expression by RNA-seq

G protein-coupled receptor 176. Members of the G protein-coupled receptor family, such as GPR176, are cell surface receptors involved in responses to hormones, growth factors, and neurotransmitters (Hata et al., 1995 [PubMed 7893747]).[supplied by OMIM, Jul 2008] (NCBI Entrez Gene Database, 11245)

Increased expression (285):
XPNPEP2, TNFSF15, GJB1, KCNJ1, ARHGAP36, OLIG3, CEP295NL, FNDC7, HCRTR2, TRAT1, ABCG5, BSX, GUCY2D, PTGER4, GRXCR2, EPPIN, HRH1, UPK3B, SPANXB1, SLC5A1, SERPINA11, ENTHD1, BSND, PTX3, CYP2E1,
CAMP, PRELP, ZFP57, PDYN, DEFB124, PCDH8, DIO3, BMP3, SULT6B1, RNF133, HLA-DPA1, C2orf78, CRYAA, STEAP4, NWD1, PNLDC1, SPAG8, ALDH8A1, FAM161B, PTK6, LRRC63, CACNG1, GMFG, EDDM3A, SHISA7,
OR51L1, UMODL1, CD69, CRH, CPB2, TTLL8, TTLL2, DLX4, KYNU, MEIG1, LOC107986837, CCDC187, RTL9, TTLL13, CFAP65, H3-5, IRAG2, HAO2, YIPF7, HBG2, ELOVL3, DNAAF1, SPATA31C2, SRGN, TEX13C,
CFAP299, LRTM3, COXFA4L2, SPMAP1, DRC5, PNMA6F, THSD8, CPNE8-AS1, NOTCH2NLB, C4orf54, C20orf204, H4C14, OR52P1, SERTM2, CEACAM3, SLC2A2, AKR1D1, TRIM60, IRF5, CLDN2, C1orf87, GGT6, MTNR1B, ACOT1, ACTL8,
LOC390937, RGS9BP, RAET1E, GPR4, CATSPER3, ULBP3, OR1C1, TMEM40, MYPN, GATA1, GATA4, LTF, WDR93, BLNK, S100G, CCR9, FOXI2, SH3TC2, TLR1, GJA9, ANKRD30B, ZIM2, GBA3, DYTN, SPATA9,
TFAP2A, A3GALT2, MYF6, GAGE10, MR1, PTPN20, CRYBA1, CPZ, DMTN, KIF4B, INSM1, HTR1B, PRSS51, PRSS54, SCNN1B, ZC3H12D, EDN2, EDN3, KLK4, APOC4, LRRK2, IL36R, P2RX2, DRD5, PCDHGA2,
ZCCHC12, MUC17, CD52, FAM177B, FBXO40, POF1B, BTNL2, PRSS1, NOX1, DCLK3, FAM163A, KLK5, EGR3, EVPLL, NPAS4, MYH7B, XCR1, KLHDC1, KCNA1, FAM151A, SYT5, PTPN7, CNR2, CLEC18A, CHST5,
BCL2A1, ST18, WNT2, NELL1, TAS2R46, LMX1A, RP1, PRAP1, TRPM5, DNAJC22, SDR42E2, GCNT3, LPO, HTR4, ABCA13, EPO, CTRB1, FGF17, ADAM29, OR4M2, DEFB134, RGS8, ADGRF5, DRC4, CADPS2,
CD248, C1orf53, GDPD5, TRMT1L, CHD9, TNRC6A, HTR1A, CYP51A1, SH3KBP1, ANAPC2, CCDC92, PHF3, C17orf114, FBXO2, KCND2, MBIP, FANCB, SLC25A25, NDOR1, KIRREL1, NUFIP2, B3GALT5, PRR16, KIF21A, LIG3,
GIGYF1, NSG2, LRRC38, IFIH1, DNAJB4, CSRNP2, HCN3, EPHB4, ZMYND12, ADRM1, CCDC62, PIH1D2, ZNF699, ETF1, CFB, NEU4, LYSMD2, PRSS36, TMCO4, MICU1, ZC2HC1B, RASAL2, ABCB1, LGALS14, C1QL2,
PUS7, KLK7, PPP4R3A, PRPF4, NTN4, TPPP, ST6GALNAC4, CRISPLD2, GNPTAB, PTCD1, PLS3, DCAF17, ARFIP2, PRKAR1B, ATP11A, NARS2, SPAG17, FOXP1, MINK1, HERC1, KATNAL2, CLSTN2, RFX7, KIAA2013, OLFM2,
THSD7A, EXT1, SLC22A15, FGFR4, COX14, CELSR1, ZSWIM5, FZD7, FDX2, ZNF621

Decreased expression (125):
C17orf113 TMEM88 COL8A1 KCNK15 CELSR3 RTN4RL1 GALNT15 NUTM2A RORC CCDC154 RDH16 MMP28 SYCE3 VEGFD PCDHGA9 GCSAM SCIMP LGALS7B PDIA5 RCSD1 SFXN3 H2BC10 PSD SLC32A1 ART1
SPG7 VWF CFAP126 SPEF1 SLC35C1 SFTA2 FCRLB CCDC78 RIPPLY2 GPR176 MLLT3 WBP4 GALE MIX23 TOB1 CYP2C18 ADGRA2 MIER3 SHISA4 TK2 CORO1A CHRNA9 PTGES3L SIX1 H4C13
ATG4A SNAP23 PPHLN1 TYRO3 RIPK2 KLHDC3 FAM89A ILKAP ACAP1 PEX5 RPS27A MCEE ZNF695 S100A11 STARD3 RGL1 DUSP3 FKBP2 HMBS PEX3 DMAC2 HDIP1 TAPBP ARF4 CRIPT
FRMPD2 NEURL2 NDUFB9 CCNC ARPC1A ATP8A2 SLC7A10 KIF1C-AS1 RHOU MRPS5 COX19 SMIM20 TMEM140 PCDHB5 RNF212B WRNIP1 SLC25A26 CBR1 PRXL2C ZDHHC12 KMT2E ATP2B2 NMB OSGIN2 ROBO2
C1QTNF6 POLK C1orf35 MTHFD1 RPL32 VPS53 CKLF ARLN C6orf132 KCNK5 GSTP1 CCN1 SPRED1 ARMCX4 TRMT10B NECAP2 TTC23 PABPC4 ATP6AP2 STMN1 ALMS1 TNFAIP8L2-SCNM1 MOCS3 SLC49A4 RUNDC3A
